Organism: Rattus norvegicus
Source: Enrichr library DrugMatrix
Set type: genes differentially expressed in rat or human cells and tissues after a compound
Resource: https://ntp.niehs.nih.gov/drugmatrix/

Up-regulated or higher (344):
Acaa1b, Acaa2, Acadl, Acadvl, Acat1, Actl6a, Adora3, Adtrp, Auh, Akap4, Alad, Aldh6a1, Alg12, Alpk3, Amfr, Anapc2, Ankrd37, Araf, Arf4, Asic3, Atg12, Atp1b1, Atp5f1c, Atp5mc1, Atp5po,
Atp6v0b, Atp6v1c1, Atp6v1f, B3galnt1, Baat, Banf1, Bbs2, Bdh2, Bri3, Brk1, Btf3, C18h18orf32, C1h11orf58, C5h1orf210, Ca2, Calb1, Calm3, Calml4, Capn15, Cbr4, Ccl6, Cct2, Ccz1, Cdc50a, Cdk1,
Cdk19, Cfap20, Chd1l, Chst10, Churc1, Ciao2a, Ciao2b, Cib1, Cisd1, Clns1a, Cltrn, Cmbl, Coa4, Commd5, Commd6, Cope, Cops9, Cotl1, Cox14, Cox18, Cox7a2l, Cox7b, Crb3, Cstb, Ctsf,
Dapk1, Ddc, Decr1, Defb1, Dnaja2, Dnajc15, Dnajc8, Dpp7, Dus1l, Dusp11, Dusp2, Dusp7, Echdc2, Eef1b2, Ehhadh, Eif2s2, Eif4a1, Emc10, Emc3, Erlin1, Esd, Etfb, Ezr, Faap24, Fabp4,
Fam107b, Fam174a, Farsb, Fbxo9, Fcf1, Fcgrt, Fmc1, Folr1, Fth1, Fuom, G0s2, G3bp2, Gadd45gip1, Gbe1, Gchfr, Ghdc, Gldc, Glod5, Glul, Glyatl2, Gnpnat1, Gnptg, Grhpr, Grpel1, Gsta2,
Gstp1, Habp4, Hadhb, Hao2, Hccs, Hdip1, Hif1a, Higd2a, Hmga2, Hpgd, Hprt1, Hrg, Hspe1, Hypk, Ibsp, Inhbe, Itpa, Ivd, Jagn1, Katnbl1, Kcna2, Kcnt1, Kgd4, Kifc1, Klc4,
Klk1b3, Kmt2b, Krt7, L3hypdh, Lage3, Ldha, Ldhal1, LOC494529, LOC690109, Lrrc42, Ltap1, Luc7l2, Lyplal1, Mat2b, Mcee, Mcrip2, Med20, Memo1, Mgat3, Mgmt, Mgp, Mrpl15, Mrpl28, Mrpl32, Mrpl41,
Mrpl43, Mrpl53, Mrpl9, Mrps11, Mrps23, Mrps24, Mrps28, Mrps31, Mrps33, Mrps35, Mrps5, Mrps7, Msrb1, Mtmr6, Mtx2, Nat8f3, Ncbp1, Ndufb11, Ndufb5, Ndufb8, Ndufs6, Ndufv2, Nipsnap1, Nlgn2, Nme1,
Nme2, Npc2, Nptxr, Nsmce1, Ntmt1, Nubp1, Nudt16l1, Nudt7, Pabir1, Pacc1, Pah, Pbld1, Pck1, Pdcd2, Pdcd6, Pdcd6ip, Pecr, Perp, Pex39, Pfdn1, Pfdn5, Pgam1, Pgcka1, Pi4ka, Pkd2,
Pklr, Pld2, Plpbp, Polr2g, Polr2i, Pop5, Popdc2, Ppa1, Ppp1ca, Ppp1r14a, Ppp1r36, Ppp2ca, Ppp4r3a, Prkd3, Prodh2, Prpsap2, Psenen, Psma6, Psmb3, Psmb4, Psmb7, Psmd6, Ptgds, Rab5if, Rai14,
Ran, Rarres2, Rbis, Rbm3, Rbp1, Rhoc, Rnf128, Rpl13a, Rpl23, Rpl35a, Rpl39, Rpl6, Rps10, Rps17, Rps20, Rps3a, Rps6, Rps7-ps20, Rps8, Rrp7a, Rufy1, S100a16, Sar1b, Scn4a, Scnm1,
Scoc, Sdhd, Selenof, Selenoh, Selenow, Serpini2, Sert1, Sfrp2, Slc15a1, Slc22a1, Slc25a45, Smtnl2, Snrnp27, Snx5, Ssr2, Sub1, Sult1c2a, Tacr1, Taf11, Tagln2, Tarbp2, Tbca, Terf2ip, Tgoln2, Thap3,
Timcc, Timm10, Timm21, Tmed7, Tmem11, Tmem126a, Tmem147, Tmem14c, Tmem205, Tmem208, Tmem252, Tmem256, Tmem82, Tmt1a, Tnf, Tnfrsf9, Tpd52l2, Tprkb, Trap1, Trappc1, Trappc5, Trappc6a, Ttc1, Txn1, Ube2e2,
Ubl3, Ubxn6, Umod, Uqcc2, Uqcrh, Urm1, Urod, Use1, Usp5, Vnn1, Vps29, Vps51, Washc3, Wfdc2, Ybx3, Yipf1, Yrdc, Zfp746, Zfyve21

Down-regulated or lower (256):
Aadat, Abca2, Abhd14b, Abhd17c, Acadm, Acox1, Acsl4, Acsm2, Acss2, Acta2, Acy1, Acyp1, Agxt2, Ahcy, Aif1, Ak3, Akr1b1, Akr7a3, Alas2, Anapc5, Ankrd13c, Anpep, Anxa5, Ap2m1, Apcs,
Apoe, Atp2b1, Atp5f1d, Atp5mc2, Atp5mc3, Atp6ap2, Atp6v0e2, Atrnl1, Bckdk, Bkgd, Bmal1, Btg2, C13h1orf115, C17h6orf62-ps1, Camk2n1, Canx, Cbs, Ccn2, Cd74, Cdk20, Cfl1, Chd4, Clcnka, Coa5, Col4a1,
Comt, Copa, Coprs, Cpd, Cpeb4, Cpq, Cryab, Crym, Csad, Csrp1, Ctbp1, Ctsh, Ctsl, Cul3, Cx3cl1, Cxcl12, Cxxc5, Cycs, Cyp2e1, Cyp4a8, Dcxr, Degs1, Dek, Dhtkd1, Dpp4,
Dstn, Egf, Eif5, Eif5b-ps1, Emcn, Epcam, Ethe1, Etnk1, Fads1, Fam120a, Fbln5, Fbp1, Fbxw11, Fbxw5, Fmo3, Fos, Furin, G6pc1, Gadd45a, Gal, Gatm, Gclc, Gclm, Ggh, Glb1,
Gnb1, Gsr, Gss, Gstt3, Guk1, H1f0, Haao, Hacl1, Hadh, Hand1, Hdac6, Herpud1, Hipk1, Hk1, Hnmt, Hnrnpm, Hp1bp3, Hsd11b2, Hspa5, Hspa8, Igfbp3, Igfbp5, Inmt, Ip6k1, Ipmk,
Irf2bpl, Jun, Kank1, Khk, Klf6, Klf9, Lamp1, Lamp2, LOC103690178, Lrp2, Ltbp4, Mccc1, Mif, Mlycd, Mpp1, Mrfap1, Mrpl16, Msmo1, Myh9, Ndel1, Ndrg1, Ndufa5, Ndufb10, Nedd4, Nedd4l,
Nherf1, Nid2, Nit1, Nnt, Notch2, Nrep, Nudt4, Odc1, Optn, Osbpl9, Osgin1, P4hb, Pacsin2, Paxx, Pdia3, Pgk1, Plcg1, Plpp3, Pnrc1, Polr2c, Ppargc1a, Ppfibp1, Ppp1r1a, Ppp2r1b, Ppp2r5c,
Prkar2a, Prph, Ptpro, Pts, Pttg1ip, Pxmp4, Pyroxd2, Rab29, Rap1gap, Rb1, Rbm39, Rdh10, Ren, RGD1564906, Rin2, Rpl10, Rpl10a, Rpl12, Rpl32, Rps15, RT1-Da, Samm50, Sarnp, Sdcbp, Selenop,
Serping1, Shmt2, Slc22a12, Slc22a2, Slc25a10, Slc25a3, Slc25a30, Slc27a2, Slc29a3, Slc38a2, Slc3a1, Slc4a4, Smpd1, Snx3, Sparc, Spon1, Spp1, Spp2, Sptbn1, Srsf11, Srsf5, Stmn1, Sumo3, Sypl1, Tent4b,
Tff3, Thada, Tln1, Tmbim6, Tmem50a, Tns1, Tpcn1, Tpm4, Tpp1, Trak1, Trim35, Tsc22d1, Tst, Tubb4b, Txnip, Uba2, Ugdh, Uqcrc2, Usp14, Vdac2, Vdac3, Wbp2, Xpo1, Xpo7, Xylb,
Ybx1, Ywhah, Zfp36, Zfp36l1, Zfp36l2, Zwint

Gene set: Azathioprine-54 mg/kg in Water-Rat-Kidney-5d
